CPC001 HA1E 24H-syrosingopine-10.0
Homo sapiens, Enrichr library LINCS L1000 Chem Pert

Set type: genes differentially expressed after treatment with a drug or compound
Resource: https://clue.io/

Up-regulated or higher (47):
- IGHM (immunoglobulin heavy constant mu)
- EPHX2 (epoxide hydrolase 2)
- PRLH (prolactin releasing hormone)
- ZSCAN16 (zinc finger and SCAN domain containing 16)
- ZNF787 (zinc finger protein 787)
- ASPN (asporin)
- IER3 (immediate early response 3)
- ZPBP (zona pellucida binding protein)
- DNAJB4 (DnaJ heat shock protein family (Hsp40) member B4)
- RTN3 (reticulon 3)
- ZYX (zyxin)
- OSGIN1 (oxidative stress induced growth inhibitor 1)
- ZP2 (zona pellucida glycoprotein 2)
- CLEC1B (C-type lectin domain family 1 member B)
- RPAIN (RPA interacting protein)
- ZNF84 (zinc finger protein 84)
- ZZEF1 (zinc finger ZZ-type and EF-hand domain containing 1)
- ZNF79 (zinc finger protein 79)
- ZNF93 (zinc finger protein 93)
- IGHMBP2 (immunoglobulin mu DNA binding protein 2)
- ITCH (itchy E3 ubiquitin protein ligase)
- PTPN21 (protein tyrosine phosphatase non-receptor type 21)
- AKAP13 (A-kinase anchoring protein 13)
- ZNRF4 (zinc and ring finger 4)
- DNTTIP2 (deoxynucleotidyltransferase terminal interacting protein 2)
- ZNHIT6 (zinc finger HIT-type containing 6)
- ZNHIT2 (zinc finger HIT-type containing 2)
- ZSCAN12 (zinc finger and SCAN domain containing 12)
- ZNF839 (zinc finger protein 839)
- POLR1HASP (POLR1H antisense, pseudogene)
- DNAI2 (dynein axonemal intermediate chain 2)
- ZNHIT1 (zinc finger HIT-type containing 1)
- SASH3 (SAM and SH3 domain containing 3)
- RBPJ (recombination signal binding protein for immunoglobulin kappa J region)
- SNX11 (sorting nexin 11)
- ALDOA (aldolase, fructose-bisphosphate A)
- ZNF783 (zinc finger protein 783)
- HAVCR1 (hepatitis A virus cellular receptor 1)
- BCAR3 (BCAR3 adaptor protein, NSP family member)
- CXCL2 (C-X-C motif chemokine ligand 2)
- CDC42EP1 (CDC42 effector protein 1)
- ZRSR2 (zinc finger CCCH-type, RNA binding motif and serine/arginine rich 2)
- YME1L1 (YME1 like 1 ATPase)
- C1orf54 (chromosome 1 open reading frame 54)
- CAST (calpastatin)
- TCF3 (transcription factor 3)
- ZNHIT3 (zinc finger HIT-type containing 3)

Down-regulated or lower (43):
RBM6 DHRS2 CCL18 APC2 CSPG4 CLCN7 LILRA6 CEP135 SIRAL2 BTF3P11 BCLAF1 LHCGR AKR1A1 AKIRIN2-AS1 TEDC2 ZWILCH ZNF768 XBP1 NALF2 RAE1 EPB41L1 C19orf53 AKR1C1 RAD54L2 DNAJC4
GULP1 ESRRA DLEC1 DDX27 CNGB1 NOS2 PRB1 ATXN7L1 CHRNG FXYD5 KEAP1 SOX11 ADM ATP5MJ ACSBG1 CYP2A7 CREBL2 FKBP1A
